Organism: Homo sapiens
Source: Enrichr library RNAseq Automatic GEO Signatures Human
Set type: genes differentially expressed between conditions of a GEO RNA-seq study

Up-regulated or higher (250):
AC013461.1, ACTR2, ADA2, AFF1, AKNA, AKT3, AP000769.1, APAF1, APOBEC3D, APOL6, ATAD3C, ATM, ATP2A3, ATP6V0A2, ATP7A, ATP8B2, B3GAT3, BAG6, BAZ2A, BEAN1, BLTP2, BRD3, BRI3BP, BTBD1, BTBD8,
C2orf68, CACUL1, CAMKK2, CAPS, CAPZA1, CASP2, CBL, CCBE1, CCDC57, CCDC9B, CCNF, CCNT1, CCR4, CD151, CDH1, CEP126, CFAP54, CHD7, CHST12, CNOT4, CPNE1, CPT1A, DDX47, DGCR8, DISP1,
DNAJC3, DOCK5, DOP1B, DPH1, DRAXIN, DSG2, EIF2S3, EML2, EPG5, ERBIN, ESR2, EYA3, FANCD2, FBXL20, FLCN, FLVCR1, FNIP1, FOXK2, FOXN2, FPR2, FRRS1L, GABPB2, GALK2, GATAD2A, GCNT4,
GINS4, GIPR, GLG1, GLOD5, GUCD1, HDAC4, HLX, HNMT, HNRNPH1, HPGD, HSD17B2, IGHEP2, IKBKG, IL17RA, INO80D, INSR, ITM2C, JMJD7-PLA2G4B, KLHL28, KLK10, KMT5A, LDLR, LIN28A, LIPH, LRRC57,
LRRC75A, MAVS, MDM2, MDM4, MED13L, MED16, METTL2B, MGRN1, MIMS1, MMS22L, MRE11, MRI1, MTBP, MTHFD1, MTMR2, MXD1, MYADM, MYO15A, MYO18A, MYSM1, NCOA3, NDUFV3, NF2, NFIA, NIPAL2,
NLRP1, NOMO1, NOXA1, NR6A1, NUCKS1, OPA3, OSBPL10, P2RX5, P2RX5-TAX1BP3, PAPLN, PAQR7, PATJ, PAXX, PCMTD2, PDK1, PDK3, PDLIM1P4, PEDS1, PELI2, PEX26, PIK3CD, PIK3R1, PLEKHG2, POGZ, POLH,
PPM1A, PPP1CB, PRXL2C, PSMG3, PTBP3, PTEN, PTP4A3, R3HDM2, RAB11FIP1, RAB20, RAB3D, RABEP2, RAP1GAP2, RBBP5, RICTOR, RP11-1023L17.2, RP11-206L10.2, RP11-347C12.1, RP11-80H18.3, RP11-82O19.2, RP3-340H11.2, RPIA, RRP15, RTL10, RUNX2,
RXFP4, SEC22B, SEL1L, SEMA6B, SERPINB9, SETD1B, SETMAR, SGPL1, SLC14A1, SLC25A45, SLC29A4, SLC35E2A, SLC35F6, SLC35G1, SMU1, SMYD4, SPAG16, SPDYE2, SPTBN1, STAG3L3, STAT2, STK17B, STK4, STMN3, STX16-NPEPL1,
STX7, STXBP4, SUMF2, SUZ12P1, SYNE2, TAF8, TBC1D24, TEX14BP, THRAP3, TIPE1, TMEM168, TMEM44, TMEM65, TMT1A, TNFAIP2, TNNT2, TNPO1, TNRC6B, TOB1, TOB2, TOM1, TOP2A, TRA2A, TRAM2, TRIM13,
TRIM73, TRIO, TSC22D2, TUBGCP4, U2AF1L4, UBE4B, UBR2, UBXN6, UBXN7, UHMK1, UVSSA, VPS41, WDR62, XRRA1, YWHAE, ZBTB16, ZMAT3, ZNF234, ZNF445, ZNF500, ZNF607, ZNF662, ZNF765, ZSCAN29, ZYG11B

Down-regulated or lower (250):
NOTCH2, CD40LG, S100A11, NEDD1, GTF3C6, MT-ND2, FAM120B, IFI44, HLA-DMB, SH3BP5, THBS1, HERC2, MYZAP, SEC24B, NDUFA12, SNRPG, BTK, RASA2, NBPF19, CD74, HPRT1, TAF9, CEBPE, VAMP8, TNFRSF4,
H2AZ2, CEP295, PUDP, ANKRD20A1, CCDC51, MTND4P24, ALG5, PSMC1, TTLL3, CTD-3074O7.11, NTHL1, KRT10, YWHAQ, ARHGDIB, NOD2, ATG3, SUSD1, ERAP2, TNF, RBPMS2, RORA, KATNA1, ATP5MG, CD2, DUSP5,
PLCH1, FGFR2, PSME1, JAML, MATCAP1, NUDT10, CD59, RBMS1P1, ATP5MK, HMGN1, ZNF107, COX7A2, GOT2, CD24, HLA-A, NEDD8, SIGLEC16, CSF2RA, GALNT1, CD3D, XXBAC-BPG248L24.12, PRKCZ, SLC1A4, SPRY3, LSM12P1,
SNU13, RPL22L1, AL592183.1, TAGLN2, RBM34, TNFRSF18, RP11-720N19.1, MT-ATP8, MT-CO2, GOLGA8J, PDSS1P1, SLTM, DNAJC13, ING2, IGFBP7, HSP90AA1, PEBP1, PSMB8, IL2RA, GADD45G, HRAS, EPX, LDHA, RPS8, LIPT1,
GSPT2, MTND5P11, H4C3, ARK2N, YIPF1, ADARB1, HNRNPUL2-BSCL2, MTND2P28, SERPINI1, BTNL8, ZNF33A, S100A10, GOLGB1, SMC2, EIF1, PLSCR1, CTD-2574D22.6, HLA-DMA, POMK, PLCL2, XPR1, RCL1, CTC-479C5.12, PIP4K2B, ATF7,
CWC22, PPID, PPP2R2D, RGS6, CLGN, TMLHE, ADGRG3, MAD1L1, SERPINB6, PCDH8, LST1, LRRC37A3, TMED7-TICAM2, GADD45A, USP11, RP11-512M8.5, DRG1, MYOM2, LAG3, ELP1, CETN2, H2BC12, CSF2, SPOCK2, ATOX1,
SAP18, CIRSR, TMEM186, CDRT4, AL928654.7, C11orf98, RPL36AL, IFT70B, DIP2B, MYL6, RP11-665C16.9, KPNB1, HLA-DRB5, UBA1, USP27X, MARK3, RERE, EIF4A2, CD58, SURF1, ACCS, TIMM8B, SP140, RNF220, HLA-DPB1,
ACTG1P14, PSMD7, ATL1, PELO, MGAT3, CIP2A, SEC13, CPD, UBXN1, PSMD10, MAP2K4, BATF, DUSP2, DSTN, CRIP1, CIITA, SAP130, RTL8C, TREML4, FHL3, HRH2, TRIM26, SACS, HLA-DRA, B2M,
PPP3R1, FRG1, IFI30, CSK, KBTBD2, JMJD8, NDUFA13, FDFT1, CTD-3138B18.4, CH17-8C20.5, GPR27, HLA-DRB1, ATP1B3, HTATSF1, IFITM1, ZNF451, ZNF740, PRF1, TSPAN2, BAZ2B, IGBP1, NBPF1, ERMP1, CYREN, NFKBIB,
SNURF, TMEM258, NFE2, ILF2, MT-ND1, RHEBP1, AP5M1, EXOC6, TNFRSF10C, HSPA8P8, BCL6, ORMDL2, TRIM21, RP11-1148O4.1, RP11-577H5.5, EMD, TMEM35B, ZNF441, FCGR2C, MTCO3P22, HERC3, PRDX1, RP11-159J3.1, MT-ND3, UAP1

Set: Eosinophils Il-3 Beta-Chain Il-5 GSE128027 1
Study: GSE128027
